Organism: Homo sapiens
Source: Enrichr library Proteomics Drug Atlas 2023
Set type: proteins whose abundance changes after treatment with a compound
Resource: https://www.nature.com/articles/s41587-022-01539-0

Up-regulated or higher (148):
- ABCB6 (ATP binding cassette subfamily B member 6 (LAN blood group))
- ABHD4 (abhydrolase domain containing 4, N-acyl phospholipase B)
- ACTB (actin beta)
- ACTR8 (actin related protein 8)
- ADM (adrenomedullin)
- ALAS1 (5'-aminolevulinate synthase 1)
- AMOTL2 (angiomotin like 2)
- ANKRD18B (ankyrin repeat domain 18B)
- AP1S2 (adaptor related protein complex 1 subunit sigma 2)
- ASB7 (ankyrin repeat and SOCS box containing 7)
- AZGP1 (alpha-2-glycoprotein 1, zinc-binding)
- BAG3 (BAG cochaperone 3)
- BCL9L (BCL9 like)
- BORCS7 (BLOC-1 related complex subunit 7)
- BPGM (bisphosphoglycerate mutase)
- CBR1 (carbonyl reductase 1)
- CBR3 (carbonyl reductase 3)
- CCND3 (cyclin D3)
- CCNDBP1 (cyclin D1 binding protein 1)
- CCNE1 (cyclin E1)
- CCSAP (centriole, cilia and spindle associated protein)
- CDKN1A (cyclin dependent kinase inhibitor 1A)
- CDKN1B (cyclin dependent kinase inhibitor 1B)
- CFAP298 (cilia and flagella associated protein 298)
- CHP1 (calcineurin like EF-hand protein 1)
- CHPF2 (chondroitin polymerizing factor 2)
- CLK1 (CDC like kinase 1)
- CLK4 (CDC like kinase 4)
- CLN8 (CLN8 transmembrane ER and ERGIC protein)
- CLU (clusterin)
- CPEB4 (cytoplasmic polyadenylation element binding protein 4)
- CYP4F11 (cytochrome P450 family 4 subfamily F member 11)
- CYP4F22 (cytochrome P450 family 4 subfamily F member 22)
- DNAJB4 (DnaJ heat shock protein family (Hsp40) member B4)
- DNAJB5 (DnaJ heat shock protein family (Hsp40) member B5)
- DOHH (deoxyhypusine hydroxylase)
- DUS3L (dihydrouridine synthase 3 like)
- ECM1 (extracellular matrix protein 1)
- EIF1AD (eukaryotic translation initiation factor 1A domain containing)
- ENC1 (ectodermal-neural cortex 1)
- ENO1 (enolase 1)
- EPDR1 (ependymin related 1)
- F10 (coagulation factor X)
- F5 (coagulation factor V)
- FAS (Fas cell surface death receptor)
- FOSL2 (FOS like 2, AP-1 transcription factor subunit)
- FTH1 (ferritin heavy chain 1)
- FTL (ferritin light chain)
- FUNDC1 (FUN14 domain containing 1)
- GCC1 (GRIP and coiled-coil domain containing 1)
- GCH1 (GTP cyclohydrolase 1)
- GCLC (glutamate-cysteine ligase catalytic subunit)
- GCLM (glutamate-cysteine ligase modifier subunit)
- GDF15 (growth differentiation factor 15)
- GLA (galactosidase alpha)
- GLRX (glutaredoxin)
- GNL2 (G protein nucleolar 2)
- GON7 (GON7 subunit of KEOPS complex)
- GPAT3 (glycerol-3-phosphate acyltransferase 3)
- GSTA1 (glutathione S-transferase alpha 1)
- HBA1 (hemoglobin subunit alpha 1)
- HGFAC (HGF activator)
- HLA-C (major histocompatibility complex, class I, C)
- HLA-E (major histocompatibility complex, class I, E)
- HMCN1 (hemicentin 1)
- HMOX1 (heme oxygenase 1)
- HSPA1A (heat shock protein family A (Hsp70) member 1A)
- HSPA5 (heat shock protein family A (Hsp70) member 5)
- HYKK (hydroxylysine kinase)
- IFRD1 (interferon related developmental regulator 1)
- IRF7 (interferon regulatory factor 7)
- ISG20 (interferon stimulated exonuclease gene 20)
- ISY1 (ISY1 spliceosome associated protein)
- ITM2B (integral membrane protein 2B)
- ITM2C (integral membrane protein 2C)
- KBTBD8 (kelch repeat and BTB domain containing 8)
- KIAA1217 (KIAA1217)
- LATS2 (large tumor suppressor kinase 2)
- LGALS8 (galectin 8)
- LRRC41 (leucine rich repeat containing 41)
- LRRC58 (leucine rich repeat containing 58)
- MAP2 (microtubule associated protein 2)
- MDM2 (MDM2 proto-oncogene)
- ME1 (malic enzyme 1)
- MGST1 (microsomal glutathione S-transferase 1)
- MYH15 (myosin heavy chain 15)
- NF1 (neurofibromin 1)
- NOP53 (NOP53 ribosome biogenesis factor)
- NOSIP (nitric oxide synthase interacting protein)
- NQO1 (NAD(P)H quinone dehydrogenase 1)
- NUCB2 (nucleobindin 2)
- NUMBL (NUMB like endocytic adaptor protein)
- OTUD5 (OTU deubiquitinase 5)
- PCYT1A (phosphate cytidylyltransferase 1A, choline)
- PDCD2L (programmed cell death 2 like)
- PEX5 (peroxisomal biogenesis factor 5)
- PFDN6 (prefoldin subunit 6)
- PHF1 (PHD finger protein 1)
- PIP (prolactin induced protein)
- PLEKHG1 (pleckstrin homology and RhoGEF domain containing G1)
- PPP4R4 (protein phosphatase 4 regulatory subunit 4)
- PSAP (prosaposin)
- PTEN (phosphatase and tensin homolog)
- PTP4A2 (protein tyrosine phosphatase 4A2)
- PTRHD1 (peptidyl-tRNA hydrolase domain containing 1)
- PWWP2B (PWWP domain containing 2B)
- RBIS (ribosomal biogenesis factor)
- RBMS1 (RNA binding motif single stranded interacting protein 1)
- RGPD8 (RANBP2 like and GRIP domain containing 8)
- RNASEL (ribonuclease L)
- RND3 (Rho family GTPase 3)
- RUFY2 (RUN and FYVE domain containing 2)
- SBSN (suprabasin)
- SEMG2 (semenogelin 2)
- SERPINE1 (serpin family E member 1)
- SESN2 (sestrin 2)
- SLC7A11 (solute carrier family 7 member 11)
- SLC7A6OS (solute carrier family 7 member 6 opposite strand)
- SMAD3 (SMAD family member 3)
- SOD1 (superoxide dismutase 1)
- SPRY4 (sprouty RTK signaling antagonist 4)
- SQSTM1 (sequestosome 1)
- SRXN1 (sulfiredoxin 1)
- STK17A (serine/threonine kinase 17a)
- TDG (thymine DNA glycosylase)
- TESK1 (testis associated actin remodelling kinase 1)
- TET3 (tet methylcytosine dioxygenase 3)
- TGFB1 (transforming growth factor beta 1)
- TP53 (tumor protein p53)
- TPT1 (tumor protein, translationally-controlled 1)
- TRIB1 (tribbles pseudokinase 1)
- TRIML2 (tripartite motif family like 2)
- TSPYL2 (TSPY like 2)
- TTC17 (tetratricopeptide repeat domain 17)
- TXNL1 (thioredoxin like 1)
- TXNRD1 (thioredoxin reductase 1)
- UGDH (UDP-glucose 6-dehydrogenase)
- UPP1 (uridine phosphorylase 1)
- YPEL5 (yippee like 5)
- ZC3HAV1 (zinc finger CCCH-type containing, antiviral 1)
- ZMAT3 (zinc finger matrin-type 3)
- ZNF385B (zinc finger protein 385B)
- ZNF581 (zinc finger protein 581)
- ZNF593 (zinc finger protein 593)
- ZNF616 (zinc finger protein 616)
- ZNF670 (zinc finger protein 670)
- ZNF700 (zinc finger protein 700)
- ZNF780A (zinc finger protein 780A)

Down-regulated or lower (145):
- ERN1 (endoplasmic reticulum to nucleus signaling 1)
- RASSF1 (Ras association domain family member 1)
- WDFY3 (WD repeat and FYVE domain containing 3)
- ZNF428 (zinc finger protein 428)
- GEN1 (GEN1 structure-specific endonuclease)
- CHPF (chondroitin polymerizing factor)
- IFITM3 (interferon induced transmembrane protein 3)
- ULBP1 (UL16 binding protein 1)
- COL13A1 (collagen type XIII alpha 1 chain)
- GPRC5B (G protein-coupled receptor class C group 5 member B)
- SBNO2 (strawberry notch homolog 2)
- NTHL1 (nth like DNA glycosylase 1)
- CYP51A1 (cytochrome P450 family 51 subfamily A member 1)
- HOXB9 (homeobox B9)
- RPL22L1 (ribosomal protein L22 like 1)
- ZNF770 (zinc finger protein 770)
- ALG3 (ALG3 alpha-1,3- mannosyltransferase)
- ARG2 (arginase 2)
- SLC1A4 (solute carrier family 1 member 4)
- PTTG1 (PTTG1 regulator of sister chromatid separation, securin)
- TPGS1 (tubulin polyglutamylase complex subunit 1)
- PPP1R35 (protein phosphatase 1 regulatory subunit 35)
- METAP2 (methionyl aminopeptidase 2)
- BCAM (basal cell adhesion molecule (Lutheran blood group))
- HAPLN3 (hyaluronan and proteoglycan link protein 3)
- FANCA (FA complementation group A)
- FANCI (FA complementation group I)
- ZNF268 (zinc finger protein 268)
- CDCA4 (cell division cycle associated 4)
- GMNN (geminin DNA replication inhibitor)
- F3 (coagulation factor III, tissue factor)
- PCBP4 (poly(rC) binding protein 4)
- PRR11 (proline rich 11)
- ESCO2 (establishment of sister chromatid cohesion N-acetyltransferase 2)
- CENPI (centromere protein I)
- SETD9 (SET domain containing 9)
- ANKRD46 (ankyrin repeat domain 46)
- WDFY1 (WD repeat and FYVE domain containing 1)
- MUTYH (mutY DNA glycosylase)
- ATPSCKMT (ATP synthase c subunit lysine N-methyltransferase)
- DEPDC1 (DEP domain containing 1)
- VGF (VGF nerve growth factor inducible)
- SEMA3A (semaphorin 3A)
- NDST1 (N-deacetylase and N-sulfotransferase 1)
- WEE1 (WEE1 G2 checkpoint kinase)
- ADAMTS7 (ADAM metallopeptidase with thrombospondin type 1 motif 7)
- ACTL8 (actin like 8)
- NPNT (nephronectin)
- PAQR4 (progestin and adipoQ receptor family member 4)
- SORL1 (sortilin related receptor 1)
- FAAH (fatty acid amide hydrolase)
- ZFHX4 (zinc finger homeobox 4)
- HMGCR (3-hydroxy-3-methylglutaryl-CoA reductase)
- AP5S1 (adaptor related protein complex 5 subunit sigma 1)
- RTTN (rotatin)
- DONSON (DNA replication fork stabilization factor DONSON)
- NOS1AP (nitric oxide synthase 1 adaptor protein)
- RRM2 (ribonucleotide reductase regulatory subunit M2)
- B4GALT2 (beta-1,4-galactosyltransferase 2)
- AOC1 (amine oxidase copper containing 1)
- BCORL1 (BCL6 corepressor like 1)
- FZD1 (frizzled class receptor 1)
- CCHCR1 (coiled-coil alpha-helical rod protein 1)
- DPYD (dihydropyrimidine dehydrogenase)
- THSD4 (thrombospondin type 1 domain containing 4)
- GATA6 (GATA binding protein 6)
- ZMYM3 (zinc finger MYM-type containing 3)
- PCLAF (PCNA clamp associated factor)
- LTBP4 (latent transforming growth factor beta binding protein 4)
- DIAPH3 (diaphanous related formin 3)
- REEP1 (receptor accessory protein 1)
- GLB1L2 (galactosidase beta 1 like 2)
- EGFL7 (EGF like domain multiple 7)
- MAP2K5 (mitogen-activated protein kinase kinase 5)
- SLC23A2 (solute carrier family 23 member 2)
- SNTB1 (syntrophin beta 1)
- FANCG (FA complementation group G)
- ESPN (espin)
- RIOK3 (RIO kinase 3)
- KMT5A (lysine methyltransferase 5A)
- DPH6 (diphthamine biosynthesis 6)
- CYBA (cytochrome b-245 alpha chain)
- SARDH (sarcosine dehydrogenase)
- KCNK5 (potassium two pore domain channel subfamily K member 5)
- RTEL1 (regulator of telomere elongation helicase 1)
- FOXM1 (forkhead box M1)
- UNC13D (unc-13 homolog D)
- RBP7 (retinol binding protein 7)
- ZBED2 (zinc finger BED-type containing 2)
- CASP2 (caspase 2)
- KIF18B (kinesin family member 18B)
- SH3YL1 (SH3 and SYLF domain containing 1)
- TRIM7 (tripartite motif containing 7)
- RNF141 (ring finger protein 141)
- TMEM132A (transmembrane protein 132A)
- FAM241B (family with sequence similarity 241 member B)
- ARSG (arylsulfatase G)
- OMA1 (OMA1 zinc metallopeptidase)
- WWC3 (WWC family member 3)
- LIMCH1 (LIM and calponin homology domains 1)
- HEXD (hexosaminidase D)
- TTLL4 (tubulin tyrosine ligase like 4)
- PEG10 (paternally expressed 10)
- TMEM200A (transmembrane protein 200A)
- CTU2 (cytosolic thiouridylase subunit 2)
- COL6A1 (collagen type VI alpha 1 chain)
- AXL (AXL receptor tyrosine kinase)
- ATG2A (autophagy related 2A)
- DDN (dendrin)
- CACNA1E (calcium voltage-gated channel subunit alpha1 E)
- EXO1 (exonuclease 1)
- ASIC1 (acid sensing ion channel subunit 1)
- PRSS8 (serine protease 8)
- ITGB8 (integrin subunit beta 8)
- PKMYT1 (protein kinase, membrane associated tyrosine/threonine 1)
- BORA (BORA aurora kinase A activator)
- ATP8B1 (ATPase phospholipid transporting 8B1)
- DNPH1 (2'-deoxynucleoside 5'-phosphate N-hydrolase 1)
- GREB1 (growth regulating estrogen receptor binding 1)
- POC1B (POC1 centriolar protein B)
- NPHP3 (nephrocystin 3)
- MLXIPL (MLX interacting protein like)
- TBC1D31 (TBC1 domain family member 31)
- PRAME (PRAME nuclear receptor transcriptional regulator)
- SRGAP3 (SLIT-ROBO Rho GTPase activating protein 3)
- DDX11 (DEAD/H-box helicase 11)
- CEP72 (centrosomal protein 72)
- GALNS (galactosamine (N-acetyl)-6-sulfatase)
- SIGIRR (single Ig and TIR domain containing)
- COL18A1 (collagen type XVIII alpha 1 chain)
- VIM (vimentin)
- BAHCC1 (BAH domain and coiled-coil containing 1)
- ENTR1 (endosome associated trafficking regulator 1)
- KMT2B (lysine methyltransferase 2B)
- SCARA3 (scavenger receptor class A member 3)
- LIX1L (limb and CNS expressed 1 like)
- C2CD4C (C2 calcium dependent domain containing 4C)
- JUN (Jun proto-oncogene, AP-1 transcription factor subunit)
- COBL (cordon-bleu WH2 repeat protein)
- RNPEPL1 (arginyl aminopeptidase like 1)
- SMARCD3 (SWI/SNF related BAF chromatin remodeling complex subunit D3)
- SCD (stearoyl-CoA desaturase)
- BRIP1 (BRCA1 interacting DNA helicase 1)
- LTBP1 (latent transforming growth factor beta binding protein 1)
- WNT16 (Wnt family member 16)

Gene set: TNP-470
